Set: GPR143
Species: Homo sapiens
Database: Enrichr library LINCS L1000 CRISPR KO Consensus Sigs
Set type: genes differentially expressed after knockdown, knockout, mutation or overexpression of the named gene
Resource: https://maayanlab.cloud/sigcom-lincs/#/Download

Up-regulated or higher (246):
ACTB, ADAT1, ADM, AGT, AK4, AKIRIN1, ALB, ALDH8A1, ANXA3, AOC1, APOA2, APOB, AQP4, AREG, ASNS, B3GNT2, BBOX1, BCAS4, BDNF, BET1, BEX1, BMP2, BRINP1, BST2, CA12,
CA2, CAPG, CAPZA2, CBX4, CCN1, CCNA2, CCNC, CD79B, CD9, CDA, CDC20, CDC42, CDCA4, CDK18, CDKN2D, CDT1, CEP55, CHI3L1, CHRNA9, CITED2, CKS2, CLDN10, CLPX, CLSTN2, COMMD8,
CRABP1, CRABP2, CRCT1, CRYAB, CTSB, CTSV, CYTL1, DCK, DDX21, DLC1, DNAJC15, DRAM1, DTNA, DUSP2, E2F2, EEF1A2, EGR1, EIF5B, ELOVL2, EREG, ERF, ETNPPL, F3, FBXL12, FOLR1,
FOXG1, FXYD2, GABRA2, GALNT6, GATAD2A, GID8, GINS2, GNA13, GPR37, GPR88, GRIA2, GTPBP8, HAVCR1, HBEGF, HLF, HPRT1, HSPA1A, IFIT3, IFITM1, IFITM2, IFITM3, IFRD2, IL17RB, IL6R, IMPA2,
IPO7, KCNJ16, KLF7, KLHL7, KPNA2, KRAS, KRT18, KRT19, KRT23, LEPROT, LGI1, LMNB1, LRP2, LRRC8D, LUZP1, MAN2A1, MAP3K7CL, MAPT, MED28, MET, MICB, MOBP, MRPL15, MRPS12, MT1E,
MT1F, MT1G, MT1H, MT1HL1, MT1X, MT2A, MYL12B, MYT1L, NDUFB5, NEFM, NFKBIE, NHERF1, NINJ1, NKX2-1, NLK, NPM1, NPM3, NPR3, NRGN, NRIP3, ODC1, ORC1, ORM1, OXA1L, OXTR,
P2RX5, PCLAF, PCNA, PDCD10, PDZK1, PDZK1IP1, PEG10, PGAM1, PHLDA1, PHLDA2, PIN1, PITX1, PKM, PLAAT4, PLK1, PLK2, PNMA2, POLE2, POLR2L, PPBP, PROM1, PRR7, PTTG1IP, PTX3, PUDP,
PXDN, RAD23B, RASGRP1, RBM34, RBM38, RBM47, RBP4, RCAN1, RFTN1, RGS10, RGS13, RIC8A, RIDA, RLF, RNF24, RPA3, RPRD1A, RTN2, RYR3, S100A10, SALL1, SDC4, SELENOP, SET, SEZ6L2,
SH3GL3, SH3TC1, SIRT3, SIX3, SLC16A1, SLC2A3, SLC2A5, SLC38A1, SLC6A14, SMAD3, SMURF2, SNAP25, SNRPB, SNRPB2, SNRPD2, STC2, SULT1C2, TAGLN2, TGIF1, TIGAR, TLK2, TMEM126B, TMEM135, TMEM243, TNC,
TNFRSF11B, TNFRSF12A, TNNT1, TOX, TRIM22, TSPAN5, TUBA4A, TUBB2B, TXNDC9, TYMS, UBE2S, UGCG, UGT2A3, VAPA, WEE1, WWC1, YIPF5, YTHDF1, ZBTB43, ZNF277, ZNF281

Down-regulated or lower (248):
S100A8, ACKR1, SERINC5, SPON2, CFD, PIR, MYCL, WFDC1, MID1, CCL21, MSMB, C7, MAF, TMEM47, AEBP1, NRP1, WLS, TGFBI, SERPINB9, ZFPM2, SORBS2, GPM6B, ABCG1, DST, MYH11,
CALD1, COL4A6, CD14, TOX3, TMC5, JCHAIN, BGN, TMEM204, GPM6A, SDC1, SEMA3C, CLGN, TNS1, ASPN, LCN2, ABCA8, ROBO1, PALMD, OSR2, AGR2, CCR1, AOC3, ISLR, FADS2, SRGN,
LAMB2, TLR4, IRS2, TBX2, OLFML1, RARRES1, NID2, LPAR6, STEAP1, SNAI2, AMIGO2, COL14A1, NRCAM, SYNM, IL1R1, STON1, DPYSL2, RARRES2, NR0B1, FABP4, CCL19, CILP, PTGIS, TBC1D4, PDZRN3,
MEF2C, SRC, HBB, LIMCH1, CX3CR1, FCGBP, PERP, PIP, BAG6, COL6A1, TACC2, PCGF2, MUC5B, PRUNE2, NID1, QKI, PBX1, OPN3, ITGA4, TPM2, IGF1, AADAC, FCGR2B, COL15A1, EMILIN1,
AKR1C1, COLEC12, CDH5, MS4A6A, TBX3, FBLN1, TGFBR3, FASN, CSTA, APOD, ACADVL, COL11A1, SERPINA5, MLPH, COQ8A, GNG11, EGFL6, SERPINF1, ITGB4, MMP1, DPT, COX7A1, FBLN5, SMARCA2, FEZ1,
MMP19, TSPAN8, ID4, CXCL12, SMTN, MFAP4, S100P, HLA-DRA, CTSK, ADGRF5, RNASE1, LEF1, NR2F1, PDGFRL, CFH, AQP9, AGTR1, PLXNB2, CNN1, ADGRG2, UPK1A, PBX3, HLA-DPA1, PLN, KMO,
BHLHE41, GAS1, SPARCL1, DOCK4, TSPO, KYNU, COMT, SORBS1, CD99, FCGR2C, SCUBE2, CEACAM6, UPK1B, GPX2, SPON1, AKR1C3, ALCAM, GGA1, RAMP1, LCK, TPPP3, MMP7, MGP, MAOA, SFRP4,
QPCT, DCN, PDGFRA, CNPY3, HPGD, TMX4, SORD, FBN1, BCHE, GIMAP4, PRRX1, SRPX, LMOD1, TBC1D8, OLFM4, NPEPL1, ADIRF, COL4A5, ALOX5, NVL, EMP2, HSD17B4, SLC12A2, LRRC15, TIMP3,
DDR2, PMP22, NR2F2, ECM2, COL21A1, MPDZ, CHRDL1, ZNF589, S100A7, STK10, CD36, LAMA4, PPP3CA, RNF144A, DEGS1, RPS4Y1, GSTA4, BMI1, ADH1B, HAT1, CAV1, CSGALNACT1, CAV2, SLPI, KANK2,
C2, LTBP3, CES1, S100A9, TXNIP, MCOLN1, KLF5, DES, ITPK1, SLIT2, CYP1B1, PLAT, CD93, AKAP12, CRELD2, DAAM2, CLU, CTSF, AKR1C2, COL7A1, CCR2, DNAJC12, ELOVL5
